# kinetin-4477

Organism: Homo sapiens
Source: Harmonizome dataset CMAP Signatures of Differentially Expressed Genes for Small Molecules
Set type: small molecule perturbation
Association: gene-small molecule associations by differential expression of gene following small molecule perturbation
Measurement: gene expression by microarray

Increased expression (100):
PRDX2, PMCH, CDK13, RHOBTB2, L3MBTL1, CLSTN3, FAM110D, LDB3, KIAA0319L, ZNF224, HHLA1, HPX, APOD, EDAR, TTLL5, TENM1, NRXN3, KCTD17, ARFGEF2, CTSZ, SFI1, SNRK, LRRC37A3, ABHD18, ETV1,
RPS6KA6, CYRIB, ROM1, CCDC40, UTS2, LOC157562, MMP27, TTLL4, MAP2K5, ANP32A-IT1, IFT122, UPK3B, TRO, MAPRE2, CCP110, APAF1, SLC48A1, APOE, WDR62, COL9A3, PMS2P3, ZNF652, APPBP2, CSF1, UCP1,
ATM, TMT1A, N4BP2L2-IT2, SBNO1, ARSL, STK4, SEMA6B, IQCC, NFKBIB, ETS1, PTPRU, LILRB3, CCDC71, PMCHL1, PDK4, ZBTB17, DCAF1, FLOT1, FGF22, SMAD1, GCNT1, GPR85, HSD11B2, ADAM22, GINS4,
PTPRB, GUSBP3, YIPF4, SPDEF, TRIM3, FGF18, TPSB2, FLJ42627, ECE1, SLC17A2, PRKCE, SFTPB, SERPINF2, ADGRG1, COL10A1, RMND5A, MAPK7, ICOSLG, GPATCH4, S100A5, UBA6, SUZ12P1, KLK3, GRIK5, IDI2-AS1

Decreased expression (99):
- TEX15 (testis expressed 15, meiosis and synapsis associated)
- PRB3 (proline rich protein BstNI subfamily 3)
- SMAD7 (SMAD family member 7)
- LY86 (lymphocyte antigen 86)
- ELMO3 (engulfment and cell motility 3)
- KLF2 (KLF transcription factor 2)
- KPNA5 (karyopherin subunit alpha 5)
- CABYR (calcium binding tyrosine phosphorylation regulated)
- LTC4S (leukotriene C4 synthase)
- FBXO46 (F-box protein 46)
- TRAIP (TRAF interacting protein)
- ZNF230 (zinc finger protein 230)
- ACADSB (acyl-CoA dehydrogenase short/branched chain)
- LMTK1 (lemur tail kinase 1)
- RUSC2 (RUN and SH3 domain containing 2)
- SLC25A23 (solute carrier family 25 member 23)
- GTF2A1 (general transcription factor IIA subunit 1)
- H1-3 (H1.3 linker histone, cluster member)
- MCMBP (minichromosome maintenance complex binding protein)
- APOLD1 (apolipoprotein L domain containing 1)
- DGKE (diacylglycerol kinase epsilon)
- POLH (DNA polymerase eta)
- POU3F2 (POU class 3 homeobox 2)
- NRTN (neurturin)
- MED9 (mediator complex subunit 9)
- MVP (major vault protein)
- CCDC85C (coiled-coil domain containing 85C)
- C14orf93 (chromosome 14 open reading frame 93)
- GPRASP3 (G protein-coupled receptor associated sorting protein family member 3)
- MTMR6 (myotubularin related protein 6)
- CLIC3 (CLIC family member 3)
- NMB (neuromedin B)
- GRAMD1C (GRAM domain containing 1C)
- FOXN2 (forkhead box N2)
- SRD5A3 (steroid 5 alpha-reductase 3)
- PADI1 (peptidyl arginine deiminase 1)
- IQSEC2 (IQ motif and Sec7 domain ArfGEF 2)
- MMRN2 (multimerin 2)
- TRANK1 (tetratricopeptide repeat and ankyrin repeat containing 1)
- TUBA3C (tubulin alpha 3c)
- DBNDD1 (dysbindin domain containing 1)
- RTL10 (retrotransposon Gag like 10)
- KCNS1 (potassium voltage-gated channel modifier subfamily S member 1)
- USP5 (ubiquitin specific peptidase 5)
- SLC9A5 (solute carrier family 9 member A5)
- CNGB3 (cyclic nucleotide gated channel subunit beta 3)
- CLCN6 (Cl-/H+ antiporter 6)
- H2AC14 (H2A clustered histone 14)
- IL12RB1 (interleukin 12 receptor subunit beta 1)
- ZNF222 (zinc finger protein 222)
- CYP1A1 (cytochrome P450 family 1 subfamily A member 1)
- HDAC11 (histone deacetylase 11)
- WDR41 (WD repeat domain 41)
- ABCA7 (ATP binding cassette subfamily A member 7)
- SKI (SKI proto-oncogene)
- PER3 (period circadian regulator 3)
- GALNT14 (polypeptide N-acetylgalactosaminyltransferase 14)
- MTA2 (metastasis associated 1 family member 2)
- ZNF385D (zinc finger protein 385D)
- SCAMP5 (secretory carrier membrane protein 5)
- H3C8 (H3 clustered histone 8)
- FIG4 (FIG4 phosphoinositide 5-phosphatase)
- FANCC (FA complementation group C)
- MAP4K2 (mitogen-activated protein kinase kinase kinase kinase 2)
- BCL11B (BCL11 transcription factor B)
- POLR1F (RNA polymerase I subunit F)
- MFAP2 (microfibril associated protein 2)
- FKBP10 (FKBP prolyl isomerase 10)
- ASB7 (ankyrin repeat and SOCS box containing 7)
- KRT86 (keratin 86)
- LOC202181
- NINJ1 (ninjurin 1)
- NUBP2 (NUBP iron-sulfur cluster assembly factor 2, cytosolic)
- PCDHA9 (protocadherin alpha 9)
- SH3GL2 (SH3 domain containing GRB2 like 2, endophilin A1)
- OR7E156P (olfactory receptor family 7 subfamily E member 156 pseudogene)
- KRT31 (keratin 31)
- NPM3 (nucleophosmin/nucleoplasmin 3)
- LOC100287590
- IFT54 (intraflagellar transport 54)
- KCNMB4 (potassium calcium-activated channel subfamily M regulatory beta subunit 4)
- ZNF552 (zinc finger protein 552)
- DNAJA4 (DnaJ heat shock protein family (Hsp40) member A4)
- CFAP69 (cilia and flagella associated protein 69)
- ZNF668 (zinc finger protein 668)
- PARM1 (prostate androgen-regulated mucin-like protein 1)
- ASIC3 (acid sensing ion channel subunit 3)
- LYL1 (LYL1 basic helix-loop-helix family member)
- RAB3A (RAB3A, member RAS oncogene family)
- PHKG2 (phosphorylase kinase catalytic subunit gamma 2)
- ZFHX2 (zinc finger homeobox 2)
- CACNA2D2 (calcium voltage-gated channel auxiliary subunit alpha2delta 2)
- MUC3A (mucin 3A, cell surface associated)
- RNF122 (ring finger protein 122)
- CCDC9 (coiled-coil domain containing 9)
- MTMR12 (myotubularin related protein 12)
- PRELID3A (PRELI domain containing 3A)
- MGP (matrix Gla protein)
- H4C3 (H4 clustered histone 3)
